Organism: Homo sapiens
Source: Enrichr library LINCS L1000 Chem Pert
Set type: genes differentially expressed after treatment with a drug or compound
Resource: https://clue.io/

Up-regulated or higher (11):
AARS1, ADH5, APOE, ASRGL1, AVIL, BAZ2A, CA14, FGFR2, GPR85, GRIN1, SNCA

Down-regulated or lower (50):
- ICAM1 (intercellular adhesion molecule 1)
- ASPH (aspartate beta-hydroxylase)
- CCDC92 (coiled-coil domain containing 92)
- XBP1 (X-box binding protein 1)
- ABCA5 (ATP binding cassette subfamily A member 5)
- RASA1 (RAS p21 protein activator 1)
- DLEC1 (DLEC1 cilia and flagella associated protein)
- GUCY1B1 (guanylate cyclase 1 soluble subunit beta 1)
- ATXN1 (ataxin 1)
- DRAM1 (DNA damage regulated autophagy modulator 1)
- BATF (basic leucine zipper ATF-like transcription factor)
- COLGALT2 (collagen beta(1-O)galactosyltransferase 2)
- CA12 (carbonic anhydrase 12)
- CDK10 (cyclin dependent kinase 10)
- TARBP1 (tRNA guanosine 2 -O-methyltransferase TARBP1)
- AQP1 (aquaporin 1 (Colton blood group))
- LHX1 (LIM homeobox 1)
- FAM234B (family with sequence similarity 234 member B)
- CALCRL (calcitonin receptor like receptor)
- ARHGAP28 (Rho GTPase activating protein 28)
- C6orf62 (chromosome 6 open reading frame 62)
- NFIB (nuclear factor I B)
- RASGRF1 (Ras protein specific guanine nucleotide releasing factor 1)
- PPID (peptidylprolyl isomerase D)
- BIRC3 (baculoviral IAP repeat containing 3)
- DCAF8 (DDB1 and CUL4 associated factor 8)
- ADRA1A (adrenoceptor alpha 1A)
- TMEM109 (transmembrane protein 109)
- CXXC1 (CXXC finger protein 1)
- CBLB (Cbl proto-oncogene B)
- CBFA2T2 (CBFA2/RUNX1 partner transcriptional co-repressor 2)
- MTHFD2 (methylenetetrahydrofolate dehydrogenase (NADP+ dependent) 2, methenyltetrahydrofolate cyclohydrolase)
- GUF1 (GTP binding elongation factor GUF1)
- IL16 (interleukin 16)
- ANKRA2 (ankyrin repeat family A member 2)
- BLMH (bleomycin hydrolase)
- CLDN7 (claudin 7)
- CYP2A7 (cytochrome P450 family 2 subfamily A member 7)
- NAXD (NAD(P)HX dehydratase)
- C1QB (complement C1q B chain)
- AHNAK (AHNAK nucleoprotein)
- EHD2 (EH domain containing 2)
- ZNF91 (zinc finger protein 91)
- NOP14-AS1 (NOP14 antisense RNA 1)
- IGFBP6 (insulin like growth factor binding protein 6)
- NOTCH1 (notch receptor 1)
- COPZ2 (coat protein complex I subunit zeta 2)
- DSG2 (desmoglein 2)
- ALDOB (aldolase, fructose-bisphosphate B)
- FBXO5 (F-box protein 5)

Set: CPC001 HA1E 24H-cilnidipine-10.0
